Proteins Depleted In Cerebral Cortex Of R6/2 Vs WT Mice PMID30902619
Homo sapiens, Enrichr library HDSigDB Human 2021

Study: PMID:30902619
Set type: gene signatures collected for Huntington's disease research
Resource: https://www.hdinhd.org/

Genes (9):
ATP5F1A ATP5PD DPYSL2 HSPA9 PDHX PRDX2 PRDX3 SOD1 STOML2
